CPC014 PHH 24H-BRD-A52193669-10.0
Homo sapiens, Enrichr library LINCS L1000 Chem Pert

Set type: genes differentially expressed after treatment with a drug or compound
Resource: https://clue.io/

Up-regulated or higher (69):
AAGAB ACSBG1 ADRB3 AKR1B1 ALX3 AMACR AQP1 ARHGAP28 ARL2BP ASIC2 ATP2B2 AURKA BFSP2 BMP7 BOP1 BSPRY C10orf95 CACTIN CAP2 CCL25 CD33 CDC42 CDV3 CHMP1B CHMP6
CNDP2 CNPY2 COL4A3 COMMD4 CORO1A CYP3A7 DDX60 DEXI DICER1 DYNC2LI1 ERG F7 FNBP1 GJA5 GRN HERC6 HNF4G HSP90B1 HSPH1 IMPG1 JPT2 KCNJ1 KLHL21 KNL1 LDB3
MELK MPC2 NPY NR0B1 PHGDH PPIL2 PRDM16 PTK2B PTMA RHOV SEC61A2 SH3BP5 SIGLEC8 SNTB2 SPICE1 TCERG1 UBE3B UBQLN2 ZNF586

Down-regulated or lower (107):
AASDHPPT ACO2 ADIPOR2 AKAP13 ALDH9A1 ALPG ANGPT2 ANXA11 APOE ARG2 ARHGAP32 ARHGAP33 ARID5B ARIH2 ARMH3 ASCL1 ASS1 ATP2A3 ATP2B1 ATP6V0C ATP9A ATXN10 B4GALT4 BAHCC1 BBS7
BCL11A BNC2 CASKIN2 CCHCR1 CCNA2 CD163 CD3E CD81 CDC14A CDK1 CENPN CERS4 CETN3 CHN2 CLCNKB CLEC1B CLEC7A CLN3 CLPP COQ8A CREBBP CSGALNACT2 CTAG2 CTNND1 DHX38
DICER1 DNAJC6 DNM1 DTNA DUSP3 DUSP7 EIF5A EMC7 EMX1 FOXF1 GAR1 GM2A GNG5 HBB HLA-DMA IDH2 IQSEC3 JADE2 KAZN KCNF1 KIR3DX1 KLHL23 KPNA3 KYAT3 LAPTM5
LINC01565 LMF2 NFIB NHLRC2 NRG1 NRIP1 NRSN2 NRTN NUMA1 NUP133 PDPK1 PHKB PTGDR RAB21 RADX RASA1 RASGRP2 RNF19A RPAP1 SERPINA6 SPAG1 STAT5B TCF12 TGFB1 TICAM1
TP53BP1 USP14 VPS28 ZDHHC6 ZNF783 ZNHIT2 ZWILCH
